Organism: Homo sapiens
Source: Enrichr library Gene Perturbations from GEO
Set type: genes differentially expressed after knockdown, knockout, mutation or overexpression of the named gene
Resource: http://www.ncbi.nlm.nih.gov/geo/

Up-regulated or higher (175):
TRPS1, TNFAIP6, SREBF1, DDX39A, SYNC, ESF1, PLTP, MT2A, BHLHE41, MYOT, SSPN, XAF1, PDE9A, PTMAP5, APOC2, AEBP1, ZNF721, QDPR, ISG15, TGIF1, HERC5, IL17RB, GPR37, UNG, VCAN,
ZNF160, TF, RNASET2, LGALS9, GALNT6, LHX2, EFHD1, GBP1, POU3F2, GSTT1, PTPRZ1, NTM, CLEC7A, RASGRP3, RORA, RPS4Y1, HLA-DRB1, PDCL3P4, IFI6, MYLK3, PMP2, CLCA4, FCHSD2, RAB13, AKR1C3,
PSMB8, ABCA1, LOC100505584, LOC100272216, HSD17B6, LPAR1, EVI2B, PLGLA, MT1X, GRAMD2B, PZP, KIF5B, MATN2, SLC38A2, KCNJ2, NBPF20, ZCCHC24, GEM, HERC2P3, TOB1, PCDH9, PLAC8, PTMA, PDE8B, MID1IP1,
MYO10, APOC1, KIF5C, SPP1, MYBPC1, CSGALNACT1, BAZ1A, CDH19, OAS1, NPIPB5, PALLD, NTS, SLC44A1, PLAAT4, COL11A1, RGS1, IPCEF1, BBOX1, NKX2-2, TREM2, CX3CR1, NAA15, HIGD1B, BCAS1, SALL1,
NEAT1, ZDHHC11, COX20, SETP4, CSF1R, MAP4K4, MOBP, IFIT1, MT1M, ANKRD36B, ANKRD36, SLC27A6, FERMT2, EMX2, HMBOX1, TUBB2B, SLC17A6, NEK7, TNS3, ANXA1, LRP4, ATP8B1, SLC1A3, ZFHX4, HLA-DRB5,
NAALAD2, RELN, ADARB2, RHBDF2, HLA-DQA1, MT1E, LAMP2, COL16A1, MEIS2, MT1F, LTF, GLTP, DRC3, THBS2, MX1, TBL1X, RASA4, SMC3, POLR1B, ID4, ZBBX, CCP110, IFIT2, PTPRC, HSPB8,
P2RY13, GOLIM4, FOS, P2RX7, PFKFB3, IFI44, PSMB9, IFIT3, CLIP2, KCNJ16, COBL, SLC7A7, WIF1, RBM6, TMEM176A, NUPR1, PIEZO2, NFAT5, IFI44L, MT1H, IFI16, CTCFL, ACKR3, HIPK2, ERBIN

Down-regulated or lower (425):
SLC16A10, SYT1, EPHA5, P4HA2, ATP1A1, SPINT2, HPD, STC1, NEUROD1, KRT5, PLS1, RPE65, OXCT1, TNFAIP8, SLC16A6, AHCYL2, COLEC11, SCAMP5, TUBA4A, RBM47, LOC100506076, GABBR2, PSPH, RFPL1S, TEX11,
FAM117A, NT5DC3, DEAF1, MET, ATP2B2, HLF, CDH5, GALNT11, TM4SF1, SLC25A12, ACTL6B, GABRA3, ELAVL4, TOMM34, BTBD3, COL4A2, ENC1, CRYM, CAMKV, NPTN, RIMBP2, ADRA2A, TMEM35A, CHGA, PPP3CA,
NID2, INA, MTUS2, CALB1, ABCA4, SPRY1, ELOVL4, NETO2, PI4KA, NEFH, BCL11B, LRP12, PAM, KCND2, HOMER1, EEF1A2, SH3GL2, NEUROD2, ARMCX5, KCNA5, SCG2, CRYBG1, MARK1, DUSP5, ARHGEF9,
RIT2, SLITRK5, COL4A1, CEL, PROS1, PTK2B, SOD3, SLC22A8, CALM3, VWF, SFRP1, XIST, TOM1L1, SLC13A4, HSPA4L, CCN3, SCGN, ZNF204P, PPP2R1A, SLC19A2, ANXA6, HOPX, NEFM, FGF14, CADPS2,
HPRT1, NAP1L2, RAB26, ATP2B1, ATP1A3, CA12, TUBB6, PDK4, SEC23A, CLSTN2, PRKAR2B, ITGA8, IGHG2, S100P, PTPRN, ATP7B, KLK11, GMCL1, FGF13, SLC39A14, SNAP25, GABRA5, NEFL, PNMA8A, THY1,
DYNC2LI1, FAM216A, ST6GALNAC5, CACNB2, ADM, GOT2, TRHDE, NCDN, RALYL, ZNF804A, OGDHL, EDN1, NMNAT2, SLC12A5, IGFBP4, SYNJ1, HOMER2, TSPAN13, PLD3, MAP2K4, TAGLN, CLGN, XK, CKMT1A, DUSP4,
VEGFA, DGKI, SLC25A32, PCP4, RPS26, RNF128, C5orf22, VSNL1, TRMT9B, SCN3B, MYT1L, IL33R, CHRM3, AMMECR1, CLUL1, PLK2, LY6H, CITED2, SLC25A22, CDH3, PRKCB, POU2AF1, B4GALT6, TENM1, SERPIND1,
FHL2, RNF41, CA14, DIRAS2, MAN1A1, PIP5K1B, NCALD, AP3B2, MAP2, DHRS11, CTXND1, ATP6V1H, SEZ6L2, F5, LXN, CUX2, NECAP1, CAMK2B, KALRN, ALDH1A3, NSG1, OCA2, S100A12, CISD1, CHGB,
STMN2, TUBG1, MFSD2B, RAB11FIP1, SLC4A2, PGAP4, KCNJ6, HPCA, TCIM, KCNJ3, NREP, NNT, NANS, PTTG1, TYRP1, SLC6A20, TRAF5, PRPS1, MEST, NDRG4, AMPH, KL, BCL2A1, TUSC3, ITFG1,
GRIA1, ZBTB18, NELL2, FAR2, SLC24A3, CAP2, LGMN, DCLK1, PTPRG, LUM, RBP1, FCN3, MAP2K1, KCNJ13, RFK, CAMTA1, SV2B, IL12RB2, ATP6V1G2, PTPN20, TAC1, QPCT, ATRNL1, SNX10, HTR2C,
TSPYL1, CALY, INPP5F, MLLT11, VLDLR, ANO3, F13A1, ALAS1, PPM1E, GABRA1, JPH3, SNTG1, SLCO1B3, SCN2A, TRIM36, WASF1, SLC2A14, ME3, NRP1, AUH, LDHA, CABP1, FHIT, TMEM151B, LOXL1,
GPI, DOCK3, COCH, HTR2A, HS3ST2, BBS7, GNB5, LAMB1, CFH, KIT, TPGS2, MDH1, PSMG1, CPVL, CEMIP, TMEM268, CAMK1G, ENTPD3, BSG, FEZF2, SMYD3, PLPPR4, CNKSR2, DYNC1I1, FRZB,
APOO, CACNG3, ADAM23, CDK5, SLC25A23, ATP6V1A, TTR, TSPAN7, KIFAP3, SERPINF1, TBPL1, ZNF529, ANKH, PRLR, ITPR1, GPR22, PEG3, SULF1, NBEA, RBFOX1, C7, MOAP1, GABRB3, NOS1AP, GLS,
CERK, DSG2, FOCAD, OCRL, MICAL2, CHN1, GPX3, PHYHIP, CACNA2D3, S100A8, SNAP91, PHF24, PRND, SLC16A4, SRD5A1, DSP, BUB1B, GHR, CNIH3, MYL9, SORCS3, PPP3CB, S100A9, SYNGR3, MIF,
DUSP6, SLC27A2, GPRASP1, TBC1D30, SUSD4, KCNK1, TBC1D9, HBA1, NME1, ARHGEF3, NSF, ARHGAP44, SPTBN2, ACTR3B, FKBP1B, PCDH8, CYFIP2, ACOT7, COL15A1, SCG5, NDNF, KCNAB1, CDR2, CDH12, TMEM14A,
TGFBI, GOT1, RGS7, ASS1, CALML4, ENTREP2, BSN, SLC2A3, YWHAH, EPHA4, OLFML2B, IGF2, SLC17A7, SNCB, STXBP1, RGS4, COL5A2, LDB2, SCGB1D2, PDGFD, RTN1, FBP2, MGP, BSCL2, PEX6,
ZFPM2, GLRB, NEUROD6, EFR3A, MRC1, GABRG2, DMXL2, HBB, SYP, ACKR1, CCNC, PCSK1, SULT4A1, MDH2, NRIP3, PHACTR2, REEP1, PREPL, ADI1, SOSTDC1, MAGED1, ATP5MC3, PLBD1, STXBP5L, SSTR2

Gene list: GRN deficiency (mutation) human GSE13162 sample 1723
Study: GSE13162
